Organism: Homo sapiens
Source: Harmonizome dataset LINCS L1000 CMAP Signatures of Differentially Expressed Genes for Small Molecules
Set type: small molecule perturbation
Association: gene-small molecule associations by differential expression of gene following small molecule perturbation
Measurement: gene expression by L1000 assay

Increased expression (44):
- PAWR (pro-apoptotic WT1 regulator)
- SPATA20 (spermatogenesis associated 20)
- HSPA6 (heat shock protein family A (Hsp70) member 6)
- SDC4 (syndecan 4)
- SERTAD2 (SERTA domain containing 2)
- CD59 (CD59 molecule (CD59 blood group))
- TFAP2A (transcription factor AP-2 alpha)
- LPIN1 (lipin 1)
- RBP4 (retinol binding protein 4)
- JAG1 (jagged canonical Notch ligand 1)
- BEX1 (brain expressed X-linked 1)
- SPINK2 (serine peptidase inhibitor Kazal type 2)
- SEL1L3 (SEL1L family member 3)
- NEBL (nebulette)
- DST (dystonin)
- ACKR3 (atypical chemokine receptor 3)
- PIP5K1B (phosphatidylinositol-4-phosphate 5-kinase type 1 beta)
- FOLR1 (folate receptor alpha)
- MGLL (monoglyceride lipase)
- MTCL1 (microtubule crosslinking factor 1)
- RFX5 (regulatory factor X5)
- SNAP25 (synaptosome associated protein 25)
- LRRFIP1 (LRR binding FLII interacting protein 1)
- ZNF91 (zinc finger protein 91)
- FAM30A (family with sequence similarity 30 member A)
- ACOT9 (acyl-CoA thioesterase 9)
- 1060P11.3
- GPC3 (glypican 3)
- LAMC2 (laminin subunit gamma 2)
- ROBO1 (roundabout guidance receptor 1)
- DHRS2 (dehydrogenase/reductase 2)
- ANKRD10 (ankyrin repeat domain 10)
- KLF4 (KLF transcription factor 4)
- CHGB (chromogranin B)
- CYB5R1 (cytochrome b5 reductase 1)
- GAA (alpha glucosidase)
- GFUS (GDP-L-fucose synthase)
- PALLD (palladin, cytoskeletal associated protein)
- SEPTIN6 (septin 6)
- IL32 (interleukin 32)
- P4HTM (prolyl 4-hydroxylase, transmembrane)
- ASPH (aspartate beta-hydroxylase)
- PEG10 (paternally expressed 10)
- IGF2BP2 (insulin like growth factor 2 mRNA binding protein 2)

Decreased expression (88):
ADI1 ANP32B ANP32E ARMCX2 ASPM ATF5 AURKA BIRC5 BUB1 CA2 CCNA2 CCNB2 CDC20 CDC25A CDCA3 CDH6 CENPA CENPF CENPN CENPU CEP55 CITED2 COL1A2 CP DCN
DLGAP5 EFEMP1 EIF5 ELANE ENPP2 FBXO5 FOXM1 GINS2 GTPBP8 GTSE1 H2AX H2AZ2 H4C3 HAL HMGB1 HMGB2 HMGN2 HNRNPA0 ID1 IGFBP5 ITM2A KIF20A KIF23 KIF4A LMNB1
LRRC17 LTF LUM MCM5 MELK MKI67 MMP9 MPO MS4A3 NDC80 NEK2 NUCKS1 NUSAP1 PCLAF PCNA PLK1 PRC1 PRG2 PRTN3 PTTG1 RNF130 RRM2 SLC4A4 SMC4 SPARC
SPC25 SPP1 STMN1 TMEM47 TMSB15A TOP2A TPX2 TRMT5 TTK TYMS UBE2C USP1 YKT6

Set: BRD-K64800655_PHA-793887_MCF7_24_h_1.11_um
